GSE200189,GSE200255 6 V 5 COCAINE MOUSE
Mus musculus, Enrichr library RummaGEO DrugPerturbations 2025

Study: GSE200189, GSE200255
Set type: genes differentially expressed after treatment with a drug or compound
Resource: https://rummageo.com/

Up-regulated or higher (6):
- Cnst (consortin, connexin sorting protein)
- Cacng6 (calcium channel, voltage-dependent, gamma subunit 6)
- Baiap2l1 (BAI1-associated protein 2-like 1)
- Rps27a (ribosomal protein S27A)
- Rdh13 (retinol dehydrogenase 13 (all-trans and 9-cis))
- Glo1 (glyoxalase 1)
